# TENT4A

Organism: Homo sapiens
Source: Harmonizome dataset LINCS L1000 CMAP CRISPR Knockout Consensus Signatures
Set type: gene perturbation
Association: gene-gene associations by differential expression of gene A following perturbation of gene B
Measurement: gene expression by L1000 assay

terminal nucleotidyltransferase 4A (NCBI Entrez Gene Database, 11044)

Increased expression (250):
GAPDH FABP4 PDGFA CXCL13 BEX4 SCG5 RUFY3 C3 POU2AF1 FKBP11 UGT2B17 KANK1 ATF3 GOLGA8A DERA SLC1A1 SH3BGRL UGT2B15 PIP KRT7 QPCT CKS2 CD40 TSC22D1 IFI27
ADA BAX FOXO1 MSL1 ATR ARMCX2 PFDN2 RGS13 SCGB2A2 POLR2D TM4SF1 SPRR3 KRT13 TASP1 EOGT RRS1 SDF2L1 MELK BEX3 CHGB GSPT2 POLDIP2 CST6 FXYD6 DEPP1
PTHLH KRT15 PKIA COL7A1 GSDME CCL19 GNG11 MREG PLAA SPAG16 DPT MYH10 PMM2 PAX5 LAMB3 LXN ETS1 BCL2A1 SST UAP1 TAF1D AMIGO2 UPK1B KRT14 GALNT3
FNTA RPL10 ATP11B TCEAL9 HSPH1 COL4A1 TSPYL5 MFAP5 MYBL1 SCEL SCUBE2 TCF4 FABP5 ADH1B TFPI2 RBM26 IKBKB NDUFA7 ARMCX3 HSPA1A RUFY2 SMAD3 TRAF5 HNRNPA1 CD36
ISG20 GATA3 POLG2 RANBP6 PUM3 ZNF165 CHP1 NTRK2 IGF2BP3 KLF6 HOMER2 ESR1 CYB5R2 INTS6 CADM1 NVL PSCA MYBPC1 FNDC3B N4BP2L2 EEF1A2 PTS NOP2 RRAGD IFI16
RRAD CDV3 NPY1R LEF1 GARRE1 SMARCA1 MX1 CD22 STX4 GABRE S100A8 GPX3 LY75 AIM2 UPF3A ITM2A LRRC15 LUM PDCD5 ARMCX6 PDLIM5 TTN MYO1E C4BPA TP53BP1
GARS1 JCHAIN TIMP1 CENPU PASK CD79B G0S2 BTG3 ADIPOQ RAPGEF5 DDX42 RRP12 ZC3HAV1 PCNA ATP9A EFHC1 KLHL21 PFKM EHD3 LSM8 MRPS31 GLA NT5C2 TPD52 GUSBP3
PPFIBP1 EGR1 GRHPR SCGB2A1 GPM6B BCL11B ZNF281 DNAJA1 BACH2 TNFRSF17 PTPN13 ODC1 UGP2 ARID4B CTSK NDRG4 PDIA3 SLPI PPIB ANKLE2 RADX CXCL1 RRM2 SHQ1 PARP2
DLK1 AREG ARL14 FOSB SH3YL1 HNRNPH3 POLI BOLA1 RFTN1 TNFRSF21 ZNF365 PLA2G1B THAP9-AS1 PRKACB CRELD2 CR2 CFH UFC1 HOXA1 SLAMF1 BARD1 RIN2 CYREN THBD ZNF750
ATP5MC2 CLC DNMT3A REXO2 CDC42SE1 TIMP3 CD2AP SPARC DNAJC9 RIPOR2 COL4A5 FGB PSMB8 COX17 PECR PFDN6 HERC6 ANP32E USP7 NDUFB2 NOP10 WTAP SLC75A1 PUS1 ARPC1B

Decreased expression (249):
AKR1C3 BAMBI DKK1 DNAJB6 AKR1C2 F13A1 AKR1C1 CXCR4 XPO7 ZBTB18 EPHX1 SFN TMEM176B LGALS3 NQO1 LYN ID2 YTHDF1 TMEM176A NPR3 AOC1 IFITM2 TUBB2A KIF20A IGFBP5
SPATS2L HPGD SLC47A1 CHST15 MMP12 CCN2 IQGAP2 ARG2 ANPEP STOM GOLT1B CDC42EP3 TPSAB1 CYB561 TUBB2B LOX TENT4A ANK3 DHCR24 IL17RB TSPAN8 FBLN1 PLAAT4 PRDX2 PEG10
SLC7A11 IARS2 IL10RA IRF1 RNH1 FCGR2A CD209 DAB2 PODXL COL1A2 ITGAM ACTB CHN2 FOXN3 OLFML3 DCXR IMPA2 MS4A6A INSR ADAP1 PYCR1 PCP4 FBN2 IFITM3 MGAM
EZR SPP1 CRYBG1 BCL3 MLEC SLC18A1 IDH1 G6PD ACTN4 SLC22A5 ABCC3 SCD NHERF1 CHAC1 CALB1 ANKRD10 SPRY4 PDE4A MAMLD1 PARM1 SERPINA1 GATA2 PKM IFITM1 STC1
ADAMTS5 TOR4A SYT1 PSAT1 MFHAS1 CD86 ASRGL1 TRIB3 CEACAM6 PAK1 LGALS1 GATM MS4A4A IDO1 ARHGAP26 AGAP1 BLVRB CYP1B1 MICB MAN1C1 TGFBI PDE4D PNMA2 LCP1 CPVL
REG1A NACC2 ALDH1A1 RELB P3H2 GSTA1 FLNA TTC38 ACAT2 RBKS NR2F1 MAGEA3 STC2 TFF3 FCER1G FCGR2B CD44 SCD5 PHLDA1 HLA-DRA NLGN4X AK4 FGFR3 ZNF589 TAPBP
SLC4A4 CPNE1 CDH6 MKNK1 EPHB2 LAPTM5 NAV3 GSTM3 TRIB2 CTSC FGF13 DDX11 SH3BP4 FLOT2 SERPINH1 HLA-DPA1 NELL1 FCGRT GALNT10 TADA2A SERPINB6 GNAO1 LST1 BBOX1 NR1D2
GNLY SMS VSIG4 THY1 LYPLA1 LY86 TNFSF10 VDAC1 PRF1 GALNT6 KHK CASP2 APOBEC3G OLFM4 EPHA4 SLC27A2 RNF167 THBS1 TYROBP FZD4 POLE2 WARS1 EFNB2 SLC1A5 AKT1
CCL5 PLCB1 PRKAR2B XK SLA SLC7A5 ADCY9 LPCAT1 MPP1 NPHS2 CENPX CHPT1 POSTN OVGP1 ADCY1 ARNT2 COLEC12 MOXD1 JARID2 SLC7A8 AKT3 NXT2 P4HB HOXC6 PSPH
LGR4 FECH DNAJC15 CEMIP ABL1 BIRC5 MYO1F CASP10 FABP7 EIF1AX UMOD EFHC2 UGCG RXRA DPYD CIT EHD2 CTDSP2 OLR1 CLSTN1 INHBB CANX CDH2 KCNQ1

Link: https://ncbi.nlm.nih.gov/gene/11044
